Gene list: BRD-A18725729_2-[(chloroacetyl)(4-chlorophenyl)amino]-N-cyclohexyl-2-(4-methoxyphenyl)acetamide_PC3_6.0_h_10.0_um
Species: Homo sapiens
Database: Harmonizome dataset LINCS L1000 CMAP Signatures of Differentially Expressed Genes for Small Molecules
Set type: small molecule perturbation
Association: gene-small molecule associations by differential expression of gene following small molecule perturbation
Measurement: gene expression by L1000 assay

Increased expression (80):
- 1060P11.3
- ACKR3 (atypical chemokine receptor 3)
- ADA2 (adenosine deaminase 2)
- ADIRF (adipogenesis regulatory factor)
- ADM (adrenomedullin)
- ATF3 (activating transcription factor 3)
- BAG3 (BAG cochaperone 3)
- BTG3 (BTG anti-proliferation factor 3)
- CA2 (carbonic anhydrase 2)
- CCN2 (cellular communication network factor 2)
- CD55 (CD55 molecule (Cromer blood group))
- CDKN1A (cyclin dependent kinase inhibitor 1A)
- CHI3L1 (chitinase 3 like 1)
- CSRP1 (cysteine and glycine rich protein 1)
- CXCL2 (C-X-C motif chemokine ligand 2)
- CXCL3 (C-X-C motif chemokine ligand 3)
- CXCL5 (C-X-C motif chemokine ligand 5)
- CXCL8 (C-X-C motif chemokine ligand 8)
- CYTIP (cytohesin 1 interacting protein)
- DDIT3 (DNA damage inducible transcript 3)
- DDIT4 (DNA damage inducible transcript 4)
- DEPP1 (DEPP autophagy regulator 1)
- DNAJB1 (DnaJ heat shock protein family (Hsp40) member B1)
- DNAJB4 (DnaJ heat shock protein family (Hsp40) member B4)
- DNAJB9 (DnaJ heat shock protein family (Hsp40) member B9)
- DUSP1 (dual specificity phosphatase 1)
- EFEMP1 (EGF-like fibulin extracellular matrix protein 1)
- EPAS1 (endothelial PAS domain protein 1)
- FGFR2 (fibroblast growth factor receptor 2)
- GCLM (glutamate-cysteine ligase modifier subunit)
- GPM6B (glycoprotein M6B)
- GPR137B (G protein-coupled receptor 137B)
- HEPH (hephaestin)
- HMOX1 (heme oxygenase 1)
- HSPA1A (heat shock protein family A (Hsp70) member 1A)
- HSPA2 (heat shock protein family A (Hsp70) member 2)
- HSPA5 (heat shock protein family A (Hsp70) member 5)
- HSPA6 (heat shock protein family A (Hsp70) member 6)
- HSPA8 (heat shock protein family A (Hsp70) member 8)
- HSPH1 (heat shock protein family H (Hsp110) member 1)
- HTATIP2 (HIV-1 Tat interactive protein 2)
- ID4 (inhibitor of DNA binding 4)
- IER3 (immediate early response 3)
- IL1R1 (interleukin 1 receptor type 1)
- IL6 (interleukin 6)
- INSIG1 (insulin induced gene 1)
- JCHAIN (joining chain of multimeric IgA and IgM)
- JUN (Jun proto-oncogene, AP-1 transcription factor subunit)
- JUNB (JunB proto-oncogene, AP-1 transcription factor subunit)
- KCNK1 (potassium two pore domain channel subfamily K member 1)
- KLK10 (kallikrein related peptidase 10)
- KRT17 (keratin 17)
- KRT6B (keratin 6B)
- LTF (lactotransferrin)
- MAFB (MAF bZIP transcription factor B)
- MAFF (MAF bZIP transcription factor F)
- MME (membrane metalloendopeptidase)
- NEAT1 (nuclear paraspeckle assembly transcript 1)
- NR4A1 (nuclear receptor subfamily 4 group A member 1)
- NR4A2 (nuclear receptor subfamily 4 group A member 2)
- NTRK2 (neurotrophic receptor tyrosine kinase 2)
- OLFM4 (olfactomedin 4)
- PELI1 (pellino E3 ubiquitin protein ligase 1)
- PGGHG (protein-glucosylgalactosylhydroxylysine glucosidase)
- PIR (pirin)
- PMAIP1 (phorbol-12-myristate-13-acetate-induced protein 1)
- PPP1R15A (protein phosphatase 1 regulatory subunit 15A)
- PRR15L (proline rich 15 like)
- PTGS2 (prostaglandin-endoperoxide synthase 2)
- RCBTB2 (RCC1 and BTB domain containing protein 2)
- RGS2 (regulator of G protein signaling 2)
- RNASE1 (ribonuclease A family member 1, pancreatic)
- RRAD (RRAD, Ras related glycolysis inhibitor and calcium channel regulator)
- SEL1L3 (SEL1L family member 3)
- SLC12A2 (solute carrier family 12 member 2)
- SOD2 (superoxide dismutase 2)
- SOX9 (SRY-box transcription factor 9)
- SQSTM1 (sequestosome 1)
- TUBB2A (tubulin beta 2A class IIa)
- UFD1 (ubiquitin recognition factor in ER associated degradation 1)

Decreased expression (45):
DKK1, CENPA, USP22, TYRP1, ARL6IP5, ACSL1, DLGAP5, SMARCA1, CCNF, NRIP1, ISOC1, IL1B, PEG3, AURKA, OXTR, KIF2C, ARHGAP29, HMMR, KIF20A, ELK3, LGALS3BP, SPTBN1, STMN1, TXNL4B, B3GNT1,
CCND2, PRKAR2B, CCNB2, SLC35A3, BUB1, GNAS, TNFRSF21, NREP, SPDL1, GALNT11, CILP, MAGED1, TOP2A, LAMB1, TFPI, MFAP4, SPARC, SERPINE1, PSRC1, CCNA2
